albendazole
Homo sapiens, DSigDB

Evidence: expression signature from Connectivity Map microarrays

Down in HL60 cells (9):
EGR1 SLC7A11 PSAT1 CTH TUBB ORM2 TUBB4B TUBB3 ORM1

Up in HL60 cells (8):
ANXA2, CD86, FTH1, FTH1P5, GNLY, LINC00273, NR4A2, TPM4

Down in MCF7 cells (3):
- TUBB3 (tubulin beta 3 class III)
- PIP5K1A (phosphatidylinositol-4-phosphate 5-kinase type 1 alpha)
- TUBB (tubulin beta class I)

Up in MCF7 cells (2):
- GDF15 (growth differentiation factor 15)
- SLC7A11 (solute carrier family 7 member 11)
